# Kdm2B Dna-Binding Ring1B Suz12 GSE52619 1

Organism: Mus musculus
Source: Enrichr library RNAseq Automatic GEO Signatures Mouse
Set type: genes differentially expressed between conditions of a GEO RNA-seq study

Up-regulated or higher (250):
Insyn2a, Twist1, Ercc5, Chst2, Ebf2, Alox5, Mageb11, Msx3, Sox21, Sox1, Bcl11b, Nol4, Hic1, Cpne2, Spsb4, Ccdc92b, Best2, Coch, Reln, Sowahb, Snai3, Tlx3, Cd80, Tmem151b, Prob1,
Btbd17, Cbx4, Foxp4, Rbm11, Ccn1, Foxe1, Satb1, Pheta2, Nhsl3, Emid1, Tmem200b, Dok1, Prdm12, Kcnh1, Nrarp, Kcnh8, Grb10, Pax6, Prkce, Podn, Dll4, Gm12397, Kctd1, Adcy2, Vwa5b2,
Gm18537, Plk5, Sptbn4, Btn1a1, Ltb4r1, Bahcc1, Trim7, Cd24a, Prmt8, Efna2, Hes2, Trp53i11, Hcn4, Dnaja4, Tbx20, Foxa1, Dock3, Lynx1, Irx4, Ptpn14, Pros1, Flt4, Dmbx1, Crlf1, Ltb4r2,
Rap2b, Arhgef5, En2, Wdr35, Irf5, Zfp36, Neurod1, Tlcd4, Efna3, Npr1, Onecut1, Micall1, Dnajc22, Gli1, Etnk1, Nkx6-2, Gata4, Mcam, Bhlhe41, Cpt1a, Tmem163, Tmem59l, Lhx5, Zfp365, Naprt,
Scn3b, Skor1, Zbtb7c, Grid1, Rps27rt, Dmrt2, Ptprt, Isl2, Tmod1, Hes6, Dcaf12l1, Scarf2, Igdcc4, Shisa8, Bcl6b, Cilp2, Sel1l3, Cacnb3, Mal2, Plk2, Cbarp, Kcnh3, Hspa2, Gpr75, Foxf1,
Klrg2, Pgap6, S1pr5, Cbln2, Perp, Hoxd9, Hoxa7, Prph, Insm1, Bcan, Lbx1, Tchh, Plk3, Rtn4rl1, Bmp6, Hs3st3b1, Gse1, Cdx2, Olig2, Hoxd13, Cpz, Irf2bpl, Npr3, Pygo1, Hsf4,
Wnt9a, Sack1h, Sp6, Hmx1, Irx2, Lhx2, Gcm1, Sphk1, Ica1l, Gdf7, Itgb4, Grik3, Sdc4, Agap2, Shank3, Tgfb1, Pinlyp, Gm20683, Mei1, Ppm1e, Arid3c, Cacng7, Serpine2, Trp53inp1, Mapk4,
Tmem132e, Adamtsl5, Nptxr, Msx1, Paqr8, Scn5a, Tnrc18, Adcy1, Foxl2, Sytl1, Ano3, Bcor, Tbc1d9, Mdm2, Adgrb1, Ecel1, Wnt6, Wnt10b, Btg2, Pltp, Dhh, Nkx2-9, Slc4a11, Raet1e, Six1,
Comp, Hyal1, Islr2, Akap5, Gas2l1, Gata6, Alx3, Dgka, Igdcc3, Hspa1a, Gm21036, Arap2, Mkx, Pnma8b, Psd, Hspa1b, Rap1gap2, Zbtb7b, Itpkb, Barx1, C1ql4, Pou4f3, Nfatc1, Kctd12, Rgs20,
Etv4, Plxnc1, Dll1, Myo5b, Nefh, Adrb1, AU015836, Dab1, Scube3, Gsx1, Tbx21, Fgfbp1, Ppl, Pcp4l1, Mapkapk3, Nptx1, Gipc2, Dmrta2, Pcdhac2, Pcdh8, Gadd45g, B4galnt1, Gabra5, Cdkn1a, Tbx1

Down-regulated or lower (249):
2210409E12Rik, 4921524J17Rik, A2m, Abca4, Abcc2, Abcd1, Ablim1, Acacb, Accsl, Actc1, Adap1, Aif1l, Ak4, Aldh1b1, Alox12e, Anxa6, Aoah, Aoc3, Ap3b2, Arhgef10l, Arl14epl, Aspa, Atp1a2, Auts2, AW551984,
Bcat1, Bnip3, Ca12, Ca6, Cabp4, Calca, Calcoco2, Capn5, Castor1, Ccdc162, Ccdc170, Ccdc24, Cd4, Cd6, Cdca7l, Cdh20, Cdhr1, Chi3l1, Chmp4c, Cmklr1, Cntnap2, Col26a1, Coro2b, Cphx1, Cpne5,
Crisp1, Ct55, Ctcfl, Cyth4, D630039A03Rik, Dazl, Ddx60, Defb42, Dmrtc1b, Dnah8, Dock2, Dppa3, Duxbl1, Eddm13, Eif1ad10, Elobl, Hlf, Fam169b, Fam25a, Fbrsl1, Fbxo15, Fbxw10, Gabrp, Gap43, Gbp3,
Gm10476, GM10717, GM10721, GM10800, GM10801, Gm12106, Gm13292, Gm13777, Gm14267, Gm18558, Gm2237, Gm2810, Gm29013, Gm4575, Gm5134, Gm8719, Gnat1, Gpt2, Grm4, Grsf1, Gsta3, H1f1, H2ac11, H2ac12, H2bc12,
H2bc14, H3c3, H4c4, Hesx1, Hormad1, Hormad2, Hoxb1, Hsd17b14, Htr3a, Hydin, Ifitm1, Ifitm3, Igfbp5, Il17b, Inka1, Insc, Irf1, Klf2, Klf8, Klk1, Klk10, Klk11, Klk5, Kng1, Kng2,
Krt14, Krt17, Krt42, Larp7, Lgi1, Lhpp, Lrrc31, Lypd6, Manba, Marchf11, Mcf2, Meiob, Mep1b, Mical1, Mitf, Mobp, Mogat2, Morc1, Mov10, Msc, Msrb2, Myb, Mybpc1, Mybpc3, Myl4,
Myl7, Nfatc2ip, Nhsl2, Nnmt, Nr0b1, Nwd1, Oas1a, Oas1g, Oas2, Obox6, Osm, Otog, Padi4, Pakap, Pbk, Pccb, Pck2, Pdcl2, Pdyn, Pdzk1, Pgpep1l, Phf11d, Phf19, Pim2, Piwil1,
Pja1, Pkd1l2, Pkdcc, Pknox2, Pla1a, Pla2g1b, Pla2g4f, Plac8, Pon3, Porcn, Pou2f3, Pou6f2, Pramel7, Prdm1, Prdm14, Mbp, Prkn, Prps1, Ptn, Ptpn6, Pygl, Rasgrp1, Rassf5, Rdm1, Rhox7b,
Rhpn2, Rimbp2, Rims1, Ripply1, Rnf135, Rpl23a-ps3, Rpl39l, Rps13-ps1, Rragb, Rxrg, S100a16, Serpinb1a, Spic, Sgk2, Sgo2b, Shf, Siglecf, Slc28a1, Slc38a5, Slc4a1, Slc5a10, Slc7a9, Smc1b, Sms, Sms-ps,
Smtnl2, Snrpn, Sod2, Sohlh2, Stk39, Stra6, Sult5a1, Syt7, Sytl3, Tbc1d25, Tdrd12, Tgm3, Tmem229b, Tpm3-rs7, Treml2, Trim43b, Tspan32, Ttpa, Tuba3b, Ulk1, Upk1a, Wdr95, Zbp1, Zscan5b

Study: GSE52619
